Organism: Homo sapiens
Source: CM4AI KOLF21J CRISPRi Gene Perturbation Atlas, Harmonizome

Up-regulated genes (314):
ABCB5, ABO, ACADVL, ACAP3, ADAMTS2, ADRA2B, AMACR, AMPD2, ANXA6, APOBEC3B, ARHGAP22, ARHGAP6, ARPIN, ASAH2B, ATG4D, ATP2C2, AURKC, AVIL, AXIN1, BCOR, BLMH, C1orf35, CACNB3, CALCOCO2, CAMK2B,
CCDC30, CCDC63, CCNI2, CENPA, CENPT, CFAP161, CFAP410, CFAP43, CHGA, CHGB, CHMP6, CHRDL1, CHRM2, CHST12, CLDN23, CLN3, CNIH2, CNR1, COL21A1, COPS4, CORO7, CPPED1, CRACR2A, CRACR2B, CREBZF,
CTSA, CTXN1, DDHD2, DDIT4L, DEGS1, DERL3, DGKQ, DHRS11, DIPK1B, DMGDH, DNMBP, DPCD, DPY19L2, DSC3, DUSP12, DUSP6, DXO, E2F1, EDA2R, EHD1, EID2B, ENTPD5, EPOP, ERFL, ERMARD,
ETFRF1, EVC2, EXD2, F3, FAM131A, FAM219A, FAM227B, FAM89A, FBLN2, FHL3, FKBP7, FMN1, FOXN2, FRMD3, GADD45B, GCK, GLI4, GP6, GPC5, GPR153, GPR27, GPSM1, GRIA1, GRIN3A, GRK6,
GTPBP2, GUK1, H2BC21, H4C13, HAAO, HAGH, HEATR5A, HEATR6, HECA, HEYL, HGSNAT, HLA-DMA, HNMT, HPDL, HSD17B7, HSF2, HSPA14, HTR2C, IKZF5, INHA, IP6K1, IQGAP3, IRF7, ITGB8, ITK,
KCNIP4, KCNJ3, KCNQ1, KDELR3, KDM7A, KIAA1614, KIF21B, KLC2, KLHL14, KLHL25, KREMEN1, LAMA4, LAT2, LGI2, LHX1, LIN37, LNP1, LYPD1, MADD, MAFF, MAN1A1, MAP1LC3A, MAST3, MCOLN3, MDFI,
MED26, MEF2A, MEGF6, METTL18, MEX3B, MGLL, MKNK1, MLLT11, MMP14, MNT, MOB3C, MROH7, MRTO4, MSI1, MSRB1, MTA2, MTNR1A, MYBL1, MZB1, NAT1, NDRG4, NDUFV1, NECAB2, NEIL2, NEK5,
NT5C2, NUDT7, ODF2, OMD, OR10AG1, OR52K2, OSBPL5, P2RY14, PADI3, PAX7, PCDHGA5, PCSK1N, PCSK6, PDE2A, PDLIM2, PEF1, PER3, PEX16, PGF, PHF7, PLAC8L1, PLCG2, PLEKHG6, PNISR, POGLUT3,
POLR1H, POPDC3, PPFIA2, PRG4, PRIMA1, PRKAB1, PRODH, PRXL2C, PSTK, PTCHD4, PYROXD1, RAB11FIP5, RAB36, RAPGEF4, RARRES1, RBMXL1, RDH10, REEP1, RELT, REM2, RGS19, RMP24, RNF113A, ROBO1, RPRM,
RPUSD3, RTEL1, RTL8B, RYR3, SACK1B, SBDS, SCARF2, SEMA3B, SEMA5B, SEMA6B, SERPINB6, SET, SHC3, SHISAL1, SINHCAF, SLC25A46, SLC27A3, SLC2A4, SLC30A10, SLC35A2, SLC35B2, SLC52A2, SNCG, SNX21, SPATA2,
SPATA33, SPDYE3, SPIRE2, SPON2, SPSB2, ST14, STARD13, STAT2, STK31, STK36, STRADB, SUB1, SUFU, SUSD1, SV2C, SYTL1, TAS2R40, TBC1D12, TCIRG1, TLE3, TMEM185A, TMEM186, TMEM254, TNFRSF10C, TNFSF12,
TNFSF4, TONSL, TPK1, TRAPPC2B, TRAPPC5, TRMT61A, TSBP1, TSPAN7, TTC16, TWF2, TYW3, UGT2B17, UNC5C, VAMP1, VMA12, WDR45, WDR59, WHRN, WNT5B, YOD1, ZBED8L, ZBTB6, ZCCHC24, ZDHHC11B, ZFP2,
ZFP41, ZNF114, ZNF133, ZNF226, ZNF337, ZNF416, ZNF488, ZNF501, ZNF569, ZNF669, ZNF692, ZNF736, ZNF844, ZNF845

Silenced gene: SNRPA1
